Gene list: GPR19 knockdown 96h HCC515
Species: Homo sapiens
Database: Enrichr library L1000 Kinase and GPCR Perturbations
Set type: genes differentially expressed after knockdown, knockout, mutation or overexpression of the named gene
Resource: https://clue.io/

Up-regulated or higher (300):
AAR2, ABCA5, ABCC9, ACSBG2, ACSM1, ADAM18, ADGB, ADGRE3, ADGRV1, ADRB2, AFM, AKIRIN2-AS1, ALDOB, ANAPC10, ANKRD7, AOAH, AP4E1, AP5S1, ARFGAP1, ASH1L, ASIC1, B3GNT2, BCL3, BTG4, C1orf21,
C1R, C1RL, C22orf46P, CABYR, CACNA1G, CACNA2D1, CALM2, CAPN9, CBX8, CCDC33, CCDC7, CCDC88C, CD247, CDC42EP2, CDCA8, CDKAL1, CEBPZ, CFAP45, CFHR2, CLEC7A, CLK2, CNTLN, COL4A4, COPS4, COPS7A,
COQ2, COQ3, CPN2, CPS1, CRY2, CSN1S1, CSNK1D, CTNNAL1, CYP2C9, CYP3A43, DAZAP1, DDX18, DIO2, DMP1, DNAL4, DNMT3L, DOK3, DPY19L2P2, DRICH1, DUX4L8, DYRK1A, DZANK1, EFCAB11, EFCAB6, EHHADH,
ENOX2, ENTPD5, EP400, EPHA3, ERMP1, EWSR1, F7, FAM204A, FAM20B, FAM86C1P, FAR2, FASLG, FEZ2, FGA, FGF22, FLNC, FOXN1, GADD45A, GAPDHS, GCKR, GLOD4, GLRX2, GOLGA2P5, GOLGA6A, GPR32,
GPSM2, GRB10, GZMH, H1-4, HDAC11, HECTD4, HMCES, HNRNPA3P1, HRK, HTR2C, HUWE1, IDI2-AS1, IGHG1, IGL, IL12B, IL15, IL1RAPL2, ITGAL, JRK, KATNA1, KCNV2, KDM6B, KHDRBS3, KIR2DL1, KIR2DL2,
KIR2DL4, KIRREL1, KLHL9, KLRD1, KRT32, KRT4, LANCL2, LECT2, LINC00837, LINC02249, LMF1, LOC100130331, LOC100506162, LOC1720, LOC57399, LPAL2, LRRC3, LRRC37BP1, LYN, MAGEB4, MAL, MAST1, MCTP2, MDC1, MEP1B,
MINDY3, MKRN3, MMP3, MPL, MRGBP, MRPS18C, MSRA, MTREX, MYNN, MYO7A, MYO7B, NAALAD2, NABP1, NDUFS6, NECAB2, NEK4, NFKBIB, NMB, NMD3, NME5, NOL6, NOP53, NOTCH3, NPBWR2, NPR3,
NRF1, NRG1, ODF2, OGA, OR3A1, ORC5, PALLD, PBRM1, PCSK2, PDE4D, PDHB, PDIA5, PEAK1, PER3, PEX2, PGAM1, PGK2, PKD1P1, PLA2G2D, PLAG1, PLEC, PNPLA2, POLR1F, POU4F3, PPP1R14B,
PPP2R2D, PPP2R5C, PRAMEF11, PRELP, PRF1, PRKCB, PRPH2, PRSS23, PSG11, PTP4A1, PTPN21, PTPRB, PUS1, PYGO1, RAB5A, RAB9BP1, RADX, RCL1, RELB, RFPL3S, RHOA, RIOX1, RNF17, RNF32, RPL26,
RUNX1-IT1, RUSC2, S1PR1, SAFB, SAP30, SCFD1, SCN3B, SDHAF3, SEPTIN6, SHISAL1, SHOX2, SIRT3, SKAP1, SLC39A9, SLC4A1AP, SLC5A12, SLC7A4, SLCO1A2, SMAD2, SMC2, SMC5, SNAPC3, SPATA2, SPATA31F2P, SPTLC3,
SRSF6, SSX1, STXBP1, SUGP1, SYCE1L, SYNCRIP, TAS2R7, TASOR, TBC1D30, TBX21, TCP1, TCP11L1, TECPR2, TESPA1, TFDP2, TINF2, TLE1, TMEM131L, TMEM140, TMEM238L, TMEM63A, TOP3B, TPTE, TRIM37, TTLL5,
UBE2C, UBTF, UPF3B, USP4, VPS13D, WDCP, WDR5B, XCR1, YAF2, YBX1, ZCCHC4, ZFP2, ZNF185, ZNF200, ZNF407, ZNF442, ZNF467, ZNF480, ZNF507, ZNF518A, ZNF536, ZNF574, ZNF695, ZWILCH, ZZZ3

Down-regulated or lower (300):
ABCB9, ABCC8, ADARB2, ADCK2, ADGRB3, ADGRG3, ADORA1, AFF2, AGER, AKAP6, ALKBH4, AMFR, AMPD3, APBA2, APOBEC2, ARHGAP1, ARHGDIB, ARMC7, ARMCX4, ARSB, ASIP, ATF7, ATP1A1, ATP6AP1, ATP6V0E2,
AVL9, AZGP1P1, BEND5, BTBD18, BTN2A3P, C13ORF41, CACNG5, CAMSAP2, CAND1, CASR, CCDC186, CCDC30, CCDC82, CCL11, CCR6, CD63, CDC27, CDC42EP4, CEACAM21, CHRNE, CIAO1, CIITA, CLCA2, CLDN5, CMA1,
CNGA3, COPS7B, CPLX2, CRYBA4, CRYM, CTNS, CUEDC1, CWH43, DAP, DBT, DCLK2, DDR2, DDRGK1, DENND1B, DHX29, DKFZP434C153, DNMT3B, DOP1A, DPY19L1P1, DRD2, DYRK1B, E2F1, ECE1, EPB41, EPHA5,
EPO, ESR1, EVX1, FAM168B, FASTK, FKBP15, FMO6P, FOXN3-AS2, FTCD, GABPB1-IT1, GAL3ST4, GDF15, GJD2, GMEB1, GNL3LP1, GNRH2, GPR25, GPR3, GPX5, GRIA4, GRIN2B, GRM7, GSN-AS1, GYPB, GYPE,
GYS2, H2BC3, H4C8, HAMP, HEATR6, HLA-B, HLA-DOA, HNF1A, HOXD9, HRH4, HTR1E, HTR7P1, IBA57, IFT81, IGH, IGSF3, INO80B, INTS5, ISOC2, ITGA2B, ITPKB, KCNA10, KCNAB3, KCNH4, KIAA1654,
KIF1C, KLF17P1, KLHL22, KLHL35, LARGE1, LILRA5, LLGL1, LLPH, LMTK2, LOC100131510, LOC729164, LPCAT3, LRRC1, LRRC41, M6PR, MACROH2A1, MAP3K10, MAP3K13, MAST2, MBD3, MCCC1, MCFD2, MDM4, MEA1, METTL22,
MGAT3, MIER2, MMUT, MORC3, MPHOSPH10, MR1, MRC2, MRS2, MSH4, MYH15, MYL10, MYT1, NABP2, NBR2, NMT1, NPFF, NPRL3, NR2E1, NR6A1, NRP2, NRXN1, NSD3, NTN3, NTSR1, OCA2,
OGFOD3, OGN, OPA1, OR1A1, OR3A2, OR5I1, OVOL1, P2RY1, P3H2, PACRG, PAK5, PATJ, PCDH1, PCDHA2, PCDHB1, PF4V1, PGPEP1, PHF20, PHLDA3, PIGQ, PIN1P1, PLCH1, PLEKHB2, PNMT, POLR1B,
PPIB, PPP1R26, PPP2R1B, PRDM11, PRKCD, PRLR, PRRG2, PRRG3, PRX, PSME2, PTCRA, PVT1, RABL6, RAC3, RAI1, RBMS2, RBPJL, RGCC, RGS12, RGS17, RHD, RNASE3, RNF19A, RNF208, RNLS,
ROM1, RPS13, RPS15, RREB1, RUNX2, SAMD14, SAMHD1, SAP130, SCAND1, SCAND2P, SDC1, SEC24D, SEMA5A, SEMA6C, SERPINB10, SFT2D2, SHC1, SIGLEC7, SLC19A4P, SLC25A30, SLC2A9, SLC35F6, SLC6A2, SLC7A6, SLC8A1,
SMAD9, SMIM2, SMPD1, SNX1, SORCS3, SP4, SPATA6L, SPRY2, SPTA1, SPTB, SPTLC1, SRPX2, STK16, STXBP6, TAAR5, TACR2, TAOK2, TAS2R3, TAT, TBC1D22B, TCF15, THBS4, TMED10, TMEM123, TMEM165,
TMOD1, TNNI2, TNPO2, TREX1, TRIM46, TRIP11, TSPY1, TSR3, TTC38, TTLL3, TUT1, VWA1, WASL, WNK1, ZC3H11A, ZC3H7B, ZNF136, ZNF174, ZNF205-AS1, ZNF250, ZNF286A, ZNF35, ZNF550, ZNF771, ZNF79
